# trifluridine-7176

Organism: Homo sapiens
Source: Harmonizome dataset CMAP Signatures of Differentially Expressed Genes for Small Molecules
Set type: small molecule perturbation
Association: gene-small molecule associations by differential expression of gene following small molecule perturbation
Measurement: gene expression by microarray

Increased expression (99):
LY6D, DOHH, MALT1, ETV6, GRM4, GPR87, SEMA3B, SCUBE2, COQ7, CDK3, CCPG1, CYFIP2, EGR1, CNOT4, PICALM, ATF6, ZNF45, FBLN1, ZNF747, SEMA4A, SERPINF1, CARD10, PTPRU, LYST, RBM5,
QKI, PROCR, DTNA, ASTN2, ZNF280D, FLOT2, TP53I3, NEAT1, DNAH3, CCNG2, KCNMB4, DAPK2, MXD4, FLRT3, ELL2, ACSBG1, PBX2, PRRG2, TFDP2, MAGI1, KLHL25, KATNB1, GNRHR, IDH2, RTEL1,
ESR1, CYP1A2, SPRR1A, PIN4, CYP2A6, MBNL2, OLFML2A, CASP2, MPP2, ZNF407, H2AC18, PLEKHF1, RAPGEF2, DNAJB12, TREX1, EXTL3, ING2, AP3B1, OR7E156P, CIDEC, CCNE2, HFE, ZC3H7B, FAS, TEP1,
CD44, FILIP1L, SIRPA, NRSN2, APC, GPR37L1, PDE4A, KLHL22, ATXN2L, NF1, RPL7, VCPIP1, LRRC14, BTG2, MDM2, H2BC4, ICAM1, ATM, THBD, INKA2, TJP3, TAF1C, ZNF749, CDKN1A

Decreased expression (100):
CENPA SHROOM2 CCNF H4C3 PLK1 TRMT2A PSRC1 DRC8 DVL1 GRWD1 P2RY2 URB2 PRKRIP1 CARMIL1 NBEAL2 PSME3IP1 EDC3 ASPM TMEM184B MCM3AP-AS1 H1-10 BRIX1 KIF20A KIFC1 GTPBP2
KMT5A NPM3 MEIS1 CEP85 SAV1 H1-3 APIP SLC38A12 CCNB1 ZCCHC2 UBE2S PRC1 DDX10 ZNF586 TPX2 RFX7 RAPGEFL1 EEF1AKMT3 PIMREG RRS1 PISD SUN2 MEX3C TTK CHMP6
TRMT61A GPBP1L1 KIF14 DNAAF2 CENPE LMNB1 SLC75A1 VAV1 GNL2 UBE2C CENPT TOE1 DLGAP5 MRPL2 TRAF2 NRGN SNHG3 BUB1B FANCF ZNF165 KIF23 NDC80 HMMR TFB1M H1-0
NOL9 RPRM CEP97 DPH2 BCL2L2 DUSP5 CDC20 AURKA QTRT1 RBM42 TACC3 TESK1 SERPINA3 WDCP DYRK4 DEPDC1 TMA16 TRABD CDCA8 BPGM TAF1A ALG12 CDK5RAP2 GUCY1B2 KIF18A
